Organism: Homo sapiens
Source: Enrichr library SysMyo Muscle Gene Sets
Set type: genes differentially expressed in disease samples or models against controls
Resource: http://sys-myo.rhcloud.com/

Up-regulated or higher (407):
SRRM2, H2AC6, MRPL57, CIRBP, CRIPAK, SYF2, ATP8B1, NXN, SRRT, HDAC4, ZNF587, AC239799.2, MDC1, MAGEF1AC069513.3, EIF5B, GLULPRPF31, PRNP, RETREG3, BUB3, NUP43, HSPA1AMGST1, USP34, JPT1, MTURN, NT5C2,
SFPQ, KHDRBS1, USP6, DDX59, NUP153, RAB31, RP11-645C24.1, TRAFD1, MAP2K7, TMEM87A, PSMB1, NOTCH2NLA, PTMA, HNRNPA3, SSH2, CELF2, PRPF3, SPTB, ITPRIPL2, DNAJC1, PCF11, PIN4, ZCCHC24, UBE2I, TP63,
HSPA1B, TRMT112, SRSF5, AHCTF1, TRAPPC13, PEX10, AC074378.2, N4BP2L1, EIF3B, PAF1, BFAR, PGF, VEGFD, PLA2G15, TMT1A, GMCL1, MAFK, HOXA4, CTSF, SHMT1, PBX1, NSD3, CDKN1A, GINS1, PIGA,
KDM4B, NFIC, PKIG, TIPARP, TK2, SPAG9, RBBP6, FOXP1, FANCE, CPSF6, SUPT6H, TADA2B, FBXW12, RGPD4, CYB5R3, FKBP15, CNOT2, ALPK3, WRN, CLTA, NSUN5P2, ANP32B, EPB41L4A-AS1, NET1, SHLD2,
SART3, SEC16A, SNX7, LMTK2, VEZT, SON, ECHDC2, UBQLN2, MAGED2, SRPK3, IDE, GGA2, H3-3B, POMT1, RP11-252A24.7, NUAK1, DUSP7, NEXN, RUFY3, UBN1TPM3, RBFOX1, USP32P2, KANSL1, GOLGA1, MED19,
DAZAP1, RAB3GAP1, USP22, CASC3, DDX24, CKLF, ELL3, MTA1, IMPDH2, ARAP2, NOLC1, TBC1D4, SACK1A, DGCR2, CDK5RAP3, USP11, ATP1B4, MCCC2, SYNE1, AC125232.1, ZSWIM8, TNK2, MCMBP, ARIH2, MRPL30,
H3-3A, H2AJ, CFAP97, KDM2A, DNAJB2, PALLD, TNRC6A, SULT1A1, TMED9, FOXO3, KDM6A, HMGN2, PSMD4, CDKN1C, ZNF541, SMARCE1, PPP6R2, MYCBP2, CPSF7, PILRB, IQSEC1, BLCAP, DDX42, NSD2, SEPTIN9,
RABGAP1, LRPAP1, EHBP1L1, NFATC2IP, BRD8, MTMR2, HIVEP2, CCAR1, PELI3PTBP1, RPL3, TSPAN3, SVIP, SRSF6, ZNF346, LUC7L3, AC242843.1, INSR, MPHOSPH8, SPON1, PHC3, LRRC20, CHD8, EFTUD2, NFATC1, CLTCL1,
FEZ2, ZNF274, NUSAP1, JAG2, GLG1, ACTC1, NOP56, TGFBR3, OBSL1, BICRAL, SKAP2PKNOX1, PALB2MAN2B1, NNMT, KHSRP, GOSR1, MKRN1, TSPAN7, TMEM108, ZNF133, HMBOX1, SP4, SH3BP5, MASP2, CEBPB, DMD,
CTB-50L17.10, WLS, HOXA3, CDV3, LUC7L2, CCNG2, GDA, MCCC1, CTH, CAMLG, AC239802.1, ZNF275, HMGN4, RNPS1, AOPEP, PAPOLG, PECR, MYOM2, LAMP1, ZNF354A, CAMSAP1, STX7, MTSS1, ACIN1, PIK3R1,
CUL5, AFF1, SRF, IRS2, ZFAS1, NUMA1, SLF2, EDF1, F11R, RAB11FIP3, PA2G4, ITGA9, RBM26, HNRNPA1, PPP1R9A, SLC26A11, XRN1, AC093838.4, GAPVD1, GSTT1, PHYKPL, DLG5, C6orf62, NISCH, SMARCC2,
TSPYL4, ZNF875, ANGEL2, NAP1L1, EIF3A, CBX7, UPF1, ABLIM2, ZC3H12C, BRD3, TFEB, RBM25, GCH1, NHLRC2, SUMO2, SAE1, CSE1L, RBM22, SNRNP200, TTC28, BIRC6, CTSB, RBM15, UCP2, SATB2,
OCIAD1, MBD4, AGAP3, FEN1, CENATAC, CSNK1D, ANKRD10, ZBTB4, ZNF160, ANKHD1, PXDC1, SLC9A8, FAM133B, PHC2, CDC42EP3, LSM6, PNMT, CERS5, USP48, RERE, RBM8A, TRIM38, HTR2A, KLHL27, YTHDC1,
MAT2B, AHNAK, UBR4, ASMTL, UBE2E2, RIF1, HNRNPM, PLPP1, PLAG1, TARDBP, BCAS3, BRD4, CACFD1, FOXO1, REEP1, U2AF1, AFTPH, ZNF573, CHTF18, AKAP8, FGGY, YPEL5, SOCS7, SNRNP70, SRSF1,
SUGP2, GGNBP2, C2orf15, DDAH1, NPRL2, PUS7, UPF2, TMEM64, TMEFF2, KIF13B, NOL9, SLC35E1, PRKAR2A, CSTF3, FUBP1, RBFOX2, SYNPO2, CSDE1, CCNL2, RGPD5, EPC1, ELL2, ZNF551, RPS27L, MBD6,
GAS5, PDGFC, FRG1, XPO6, H2AZ2, CPSF2, ZNF266, TSR1, GOLGA3, PLA2G4C, YWHAQ, STAG2, HNRNPC, WDR6, PMP22, FAM174B, THYN1, PDE4DIP, SCAF11, SPPL3, SPTY2D1, DDX17, MCM3AP, MAML2, LRRC27PIN1,
ANKHD1-EIF4EBP3, ATXN1, DCAF16, TMEM245, AC239803.1, TACC2, CDK5RAP2

Set: MGS159 Human female vastus lateralis aging v young PMID 15036396
Study: PMID:15036396
